Gene set: Labetalol-250 uM in DMSO-Rat-Primary rat hepatocytes-1d
Species: Rattus norvegicus
Database: Enrichr library DrugMatrix
Set type: genes differentially expressed in rat or human cells and tissues after a compound
Resource: https://ntp.niehs.nih.gov/drugmatrix/

Up-regulated or higher (271):
Anapc11, Osbp, RGD1561181, Pmvk, Cnih4, Timm10, Npc2, Sdf2l1, Tap1, Eef1b2, Atp6ap2, Gars1, Gadd45a, Psma2, Rps3a, Rps17, Tnfrsf12a, Psph, Atp6v0b, Slc3a2, Arfrp1, Atf3, Dclre1a, Acy1, Fbl,
Tars1, Hspa5, Rpl35a, Rpl32, Cdc42, Psma5, Kpna3, Fst, Wbp2, Cebpd, Ccdc22, P2ry2, Cad, Nudc, Ctsl, Lmbrd1, Atf6b, Eif3g, C1qbp, Oser1, Pts, Polr2i, Gtpbp2, Clta, Nupr1,
Ube2j1, Rheb, Srm, Stmn1, Cisd3, Nedd8, Uap1l1, Eif2s2, Tmem11, Rbm8a, Polr2g, Isg20l1, Ndufb8, Adh1c, Psmd6, Mthfd2, Dpm2, Lamp1, Lcn2, Slc7a1, Atp6v1c1, Gar1, Fads3, Grn, Cmss1,
Vegfb, Cox17, Dnase2b, Sod2, Wdr12, Desi2, Armc10, Timm8a1, Ifrd2, Mrps18b, Arl8b, Pdcd2, Rpl12, Lars1, Tecpr1, Fcf1, Lgals3, Hbs1l, Dnajb9, Ifrd1, Samm50, Arih1, Chchd4, Nme2, Hspe1,
Mbd3, Dohh, Rsad2, Msmo1, Kdelr2, Carhsp1, Creld2, Lsm5, Dennd5a, Tceal9, Trir, Nsa2, Cd63, Fam98a, Atp6v1a, Commd6, Dnajc3, Chac1, Mvd, Fdx2, Ptpn11, Klf6, Tatdn2, Gstp1, Rab11fip5,
Rpl10a, Tmed10, Psat1, Atg101, Maml3, Pdrg1, Comtd1, Ube2r2, Klf4, Ccl6, Vdac2, Ybx1, Taf6l, Txndc12, Jtb, Odc1, Emc3, Rbis, Acsl4, Pelo, Rps15, Snrpel1, Cnppd1, Cyb5b, Sft2d2,
Ccdc86, Btg3, Tollip, Arl2bp, Ntmt1, Cox5a, Pacc1, Sft2d1, Rps6, Ccl2, Slc17a5, Spns1, Gem, Pip4p1, Tmem256, Ccng1, Yars1, Dnlz, Eef2, Ndufa5, Rnaset2, Fads1, Hspb8, Cd14, Plpp5,
Grhpr, Anpep, Pfdn2, Rab5if, Ubqln1, Sars1, Mapk6, Mrto4, Dsp, Mgat4b, Golga4, Stbd1, Ubl4a, Pgam1, Idi1, Ap1ar, Tmed9, Npm1, Etf1, Armcx3, Arfgap3, Cisd1, Ube2b, Pdgfa, Dot1l,
Serp1, Plekhb2, Pum3, Psmb3, LOC100912041, Rab11a, Esam, Ap2m1, Eif2s1, Nap1l1, Larp4b, Zfp598, Tmem147, Bax, Secisbp2l, Rps11, Casp4, Sub1, Tmbim6, Utp3, Eif3a, Slc2a1, Rps8, Rps20, Fkbp11,
Vps29, Bzw1, Ran, Yae1, Rpl29, Dnttip2, Fkbp1a, Mgmt, Gpnmb, Rps5, Cstb, Ybx3, Ppa1, Cxcl1, Wars1, Cdv3l1, Hexa, Cyp51, RGD1565157, Glmp, Manf, Cfl1, Map2k1, Cd44, Atp6v1f,
Kmt5a, Bri3, Nsun2, Tmem50a, Rpl10, Rpl21, Eif4ebp1, Lamtor1, Rps10, Itpa, Flna, Adprs, Nop58, Stx4, Ube2f, Capg, Unc50, Eif3h, Cops4, Wdfy1, Cr1l

Down-regulated or lower (329):
Pecr, Uqcrc2, Arf4, Stap2, Rpl23, Rhoc, Stard10, Azgp1, Cdo1, Mrfap1, Atp5pb, Sqor, Decr1, Cldn3, Lage3, Slc38a3, Dhrs1, Snw1, Slc39a4, Cyp2c22, Crym, Ptgr1, Upb1, Serpina3c, Adora3,
Csrp1, Esd, Bsg, Mpnd, Ei24, Col18a1, Copz1, Hprt1, C9, Itih3, Tubb4b, Dus1l, Fetub, Gypc, A2m, Slc22a1, Pkdcc, Enpp3, Rps19, Psme2, S100a16, Slc22a18, Cp, Hsd17b6, Crot,
Tspan3, Mif, Tent2, Khk, Pyroxd2, Mxd4, C3, Lsr, Rnase4, Cxcl16, Usp18, Tmem205, Slc48a1, Fabp7, Baat, St3gal6, Ugdh, Dynlt3, Map2k5, Mal2, Pdlim1, Mpc1, Psme1, Akr1c14, Myh9,
Rnf128, Shfl, Aldh3a2, Echdc2, Ppp2r1b, Mtarc2, Fth1, Gusb, Ephx1, Atp5mc2, Hp, Sult1a1, Cxcl9, Lyplal1, Arl6ip5, Fam162a, Cavin3, Reep6, Rab17, Arhgap8, Alad, Avpr1a, Acadm, Btbd2, Tmem176a,
Acads, Lcat, Serpina3m, C4bpa, Gamt, Hmgn3, Pah, Hnrnpa1, Tcea3, Psma1, Lhpp, Itm2c, Egln1, Nlgn2, Dcakd, Cdh17, Btf3, Acta2, Msrb1, Ctsc, Ddi2, Tpm4, Pgk1, Gdi2, C4bpb,
Ugt2b15, Pigr, Bkgd, Psmc1, Cpb2, UGT1A6, Gsta2, Vtn, Urah, F5, Cideb, C13h1orf115, Jun, Itih4, Stmp1, Vmp1, Pnp, Ethe1, Tcp1, Pkp2, Apoc1, Ahcy, Tram1, Srd5a1, Psmb10,
Rpsa, Gbe1, Asgr1, Ppfibp1, Pon2, Proc, Ldha, Glyatl2, Tubb5, Bnip3l, Tsen34, Agrn, Eci3, Aox1, Atp5f1d, Ugp2, Cyp3a18, Abcb11, Vdac3, Lamtor2, Slc16a3, Nedd4, Atp5f1a, Pgrmc1, Ak3,
Mgat1, Ca3, Dnpep, Higd2a, Cfi, Pcbp1, Osgin1, Apoa2, Rbbp7, Epcam, Cdh1, Lurap1l, Prelid1, Serpina10, Dpp4, Gc, Ibsp, Atp5f1c, Pabir1, Acadl, Tagln2, Hao2, Auh, LOC100125365, Depp1,
Nrep, Mfge8, Serpinb9, G3bp2, Irf7, Vkorc1, Suclg1, Mterf4, Pon1, C2, HSD3B, Plbd2, Bcap31, Phlda3, Churc1, LOC685548, Pccb, Sh3bgr, Cxcl11, Rpl6, Nme3, Hadh, Akr7a3, Lgals8, Hsbp1,
Prdx1, Ldhd, Havcr1, Trak2, Mgst1, Orm1, Ywhah, Cnp, Spp2, Tpt1, Hmga2, Cd1d1, Wfdc2, Dstn, Alb, Ldhal1, Wdr1, Cav1, Insig2, Tmem223, Ube2g2, Selenbp1, Nfe2l2, Apcs, Hnrnpm,
Serpina3n, Selenop, Usp14, Apoe, Rpl39, Sert1, Plcg1, Tm4sf4, Perp, Rida, Cryab, Akr1d1, Irf1, Slc25a3, Vps25, Slc40a1, Adtrp, Nnt, Hrg, Hmox1, Gclc, RGD1564906, Gstt3, Cyp1a2, Txn1,
Gstm1, Gsta3, Coa5, Ctnnal1, Sod1, Glul, Sptbn1, Comt, Adss2, Sorbs2, F10, Tgm2, LOC100910973, Acadvl, Ilk, Maob, Tst, Pawr, Ccni, Smpd1, Nipsnap1, Clu, Nr0b2, Rarres2, Selenof, Cyp2c6,
Myadm, Hspa8, Cyb5a, Selenow, Rbp1, Zfp36l1, Acaa2, Ces1c, Apoa1, P4hb, Gclm, Ebpl, Ubl3, LOC120101643, Slc4a4, Nr2f6, Mrps5, Gldc, Acta1, Adi1, Nipsnap3a, Hmgn1, Tagln, Srsf11, Plg,
Ostf1, Atp5mc3, Hnrnpk
